# Prenatal Broccoli Sprout Bsp GSE113900 1

Organism: Mus musculus
Source: Enrichr library RNAseq Automatic GEO Signatures Mouse
Set type: genes differentially expressed between conditions of a GEO RNA-seq study

Up-regulated or higher (250):
4930503L19Rik, 6820431F20Rik, Adar, Adcy7, Afap1l1, Akap8, Ank, Ankrd10, Ankrd27, Ap3s1, Apoo-ps, Appl2, Arhgap11a, Arl6ip6, Arrdc3, Asxl2, Atp11b, Atp1b1, AW549877, Baz2a, Bcl6, Bmpr1a, Capn7, Capza1-ps1, Casp8,
Cat, Ccnl1, Ccnl2, Cdc23, Cdc40, Cdkn2aip, Cep162, Cep170, Cept1, Cers2, Cherp, Chmp4c, Cip2a, Clk1, Clk3, Cnbd2, Col4a5, Copb1, Cops2, Cpeb4, Creb1, Creb3l2, Crebzf, Cry1, Dcp1a,
Ddit4, Dek, Dgka, Dhx36, Dmpk, Dmtf1, Dmxl1, Dnaaf3, Dnm1l, Dock9, Dqx1, Ect2, Efcab12, Erdr1x, Ergic2, Ero1a, Errfi1, F3, Fam168a, Fam193b, Fam8a1, Fbln2, Fbrs, Fcho2, Fgd6,
Fgfr1, Fhdc1, Fnbp1l, Fnbp4, Fndc3b, Fubp1, Fxr1, Gclm, Gdi1, Gm10123, Gm13394, Gm14326, Gm21092, Gm3696, Gm7488, Gm7887, Gnas, Golim4, Golph3l, Grhl2, Hcfc1, Hltf, Ifi44, Il1rap, Insr,
Ints6l, Irf7, Isg15, Jmjd1c, Jrkl, Kansl1l, Kansl3, Khdc4, Kras, Lgals9, Lrif1, Mapk8ip3, Marveld3, Pcm1, Mbnl2, Mdm4, Mex3a, Mgst1, Mki67, mt-Atp8, mt-Co1, mt-Cytb, mt-Nd4l, Mx2, Mxd1,
Naa60, Nbr1, Nckap1, Ncoa4, Ncoa6, Nedd4, Nemp1, Nfat5, Nhsl1, Nudt4, Odf2l, Ogt, Papss1, Parp2, Paxbp1, Pcdhgb2, Pcf11, Pcmtd2, Pdcd5-ps, Pdf, Pdgfra, Per1, Phf11d, Picalm, Pidd1,
Pkn2, Plk4, Pnisr, Pnpt1, Ppwd1, Qser1, Rab27b, Rasa1, Rbl1, Rbm33, Rbm39, Rmi1, Rnf44, Rpl15-ps3, Rprd2, Rps6-ps4, Rsad2, Rsrp1, Rtp4, Serinc1, Serinc3, Serpinc1, Setdb1, Sgk1, Spp1,
Sh2b1, Slc20a1, Slc35a3, Slc38a2, Slc43a3, Slc71a2, Slc72a1, Slc9a5, Slfn8, Slmap, Smg1, Smim15, Sox10, Spice1, Srsf1, Srsf10, Srsf11, St6galnac2, Styx-ps, Taok2, Tbk1, Tcaf1, Tceal8, Tcf12, Tmc4,
Tmed9, Tmem161b, Tmem184c, Tmsb15l, Tmtc3, Top1, Top2b, Topbp1, Tpt1-ps3, Tra2a, Trappc8, Trim33, Ttc14, Tti1, Tubgcp5, Txndc5, Ubap2l, Ubb-ps, Unc45a, Usp18, Usp33, Usp47, Vcam1, Vcan, Vps37b,
Wac, Wdr48, Wwtr1, Ythdf3, Zbtb33, Zc3h11a, Zfc3h1, Zfp110, Zfp219, Zfp260, Zfp266, Zfp280d, Zfp36l2, Zfp397, Zfp553, Zfp62, Zfp868, Zfp949, Zfp97, Zfp970, Zkscan3, Zmym5, Zranb2, Zscan26, Zzz3

Down-regulated or lower (250):
1700037C18Rik, 2610524H06Rik, Actr3b, Amotl1, Anxa2, Ap1s1, Arf5, Arl2, Arpc4, Atp5me, Atp6v0b, Atp6v1f, Avpi1, AW822252, Bad, BC004004, Bckdhb, Bcl2a1a, Bok, Bysl, C1qa, C1qb, CAAA01147332.1, Calb1, Camk2n2,
Capn12, Cdc26, Cdc34, Cenpb, Cenpm, Cenps, Chchd2, Cib1, Clca3a1, Clec12a, Clmb, Clta, Cmtm7, Cnn1, Coa3, Coprs, Cops4, Cops6, Cox17, Cox5a, Cox6a1, Cox7a2l, Crip1, Csrp2, Ctnnbip1,
Cyb561d2, Cyba, Dbndd2, Dbnl, Dctn3, Decr1, Denr, Dgcr6, Dhcr24, Dhrs13, Dpcd, Dpysl2, Eef1akmt1, Eif3i, Emc1, Enho, Erp29, Fam110a, Fgfbp1, Fis1, Fndc4, Fxyd4, Get4, Ggt5, Gldc,
Glrx5, GM10717, GM10718, GM10719, GM10721, GM10722, GM10800, GM10801, GM11027, GM11168, Gm12138, Gm12693, Gm12895, Gm12896, GM15662, GM21833, Gm3755, Gm4841, Gm5886, Gm8730, Gnl1, Gpank1, Gpx1, Grcc10, Grhpr,
Grip2, Guk1, Gxylt2, H1f1, H1f3, H1f4, H1f5, H2-DMb1, H2ac10, H2ac12, H2ac13, H2ac15, H2ac18, H2ac19, H2ac22, H2ac4, H2ac6, H2bc14, H2bc15, H2bc22, H2bc24, H2bc8, H3c10, H3c13, H3c15,
H3c2, H3c3, H3c6, H3c7, H3c8, H4c1, H4c12, H4c14, H4c16, H4c18, H4c3, H4c4, H4c6, H4c8, Hebp1, Hint2, HIST1H2AP, Hmga1b, Hoxb7, Igsf9b, Il10, Il11ra1, Il1b, Irx1, Bri3,
Krt6a, Krt79, Lamtor4, Lars2, Lhx5, Lrrc47, Ltf, Ly6d, Lypla2, Map1lc3a, Mcrs1, Mecr, Med11, Med28, Moxd1, Mroh4, Mrpl37, Mrpl41, Mrps18a, Myo1h, Naa38, Ndufaf8, Nenf, Nicol1, Nme6,
Nox1, Nudt1, Nudt14, Nxn, Ost4, Pabpc4, Pdgfb, Pdzk1ip1, Pex39, Pgd, Phc2, Phlda3, Phpt1, Pithd1, Polr1d, Rbp4, Polr2h, Pop7, Pou1f1, Pou3f1, Psma6, Psmb1, Psmb10, Psmb2, Psmc1,
Psmc3ip, Psmd10, Psmd2, Psmd9, Psmg3, Ptges, Rdm1, Rec114, Rhbg, RP23-221P20.2, RP23-402O17.1, RP24-502D8.3, Rpl23a-ps3, Rpl36al, Rpl41, Rpl9, Sap18, Sdf4, Sec61b, Sfn, Siva1, Slamf9, Slc16a3, Lat2, Smarcd3,
Smim20, Smpdl3b, Snorc, Snrpb, Sod1, Ssu72, Stbd1, Svbp, Ten1, Timm17b, Tmem120a, Tmem54, Tnfrsf9, Tppp3, Tprg1, Trappc2l, Trappc4, Trp53i13, Ubac1, Ubxn6, Wdr83os, Wfdc18, Wnt7b, Zbed6, Zfp593os

Study: GSE113900
